Organism: Homo sapiens
Source: BioGRID ORCS
Library: Toronto Knockout version 3 (TKOv3) (CRISPRn, knockout, Cas9)
Format: Pool, negative selection
Genes scored: 18053
Analysis: BAGEL
Study: Feng X (2022), PMID 35559673

Hits (1939):
POLR2L, RPL14, GPN3, RRM1, BUB3, PSMC6, PSMB7, LRR1, RPSA, HSPA9, UTP4, RPL11, RCL1, SF3B3, RPS5, PSMA6, WDR1, NUP50, ALDOA, HSPA5, POLR3H, RPS11, INTS11, EIF3D, QRSL1,
GPN1, RPLP0, TBCA, RTCB, RPL12, EIF3F, CDK1, SF3A3, LONP1, POLR2C, RACK1, DOLK, EIF3B, IPO13, ACTR2, RAN, CIAO2B, RPL8, NAA25, HNRNPK, GTF2A2, PES1, SSU72, EIF3A, EIF3E,
MTOR, CCNA2, PSMB4, SUPT6H, RPL10A, MRPL13, SS18L2, PRPF38B, XPO1, RPS2, ISG20L2, RNGTT, PSMG3, PSMA4, TEDC1, ALG1, PSMC5, CCT2, ZNF407, YARS1, ETF1, CDC123, POLR1B, CDCA8, PPP4C,
SF3B1, ELP6, THOC3, TRAIP, LSM7, CSNK2B, NUP133, ABCE1, WDR74, RPS9, RAD51D, PCBP1, MTG2, NUDC, SMC3, PRPF8, TXNL4A, CDCA5, NOP16, RPS3, MAD2L2, CACTIN, RANGAP1, LTO1, NLE1,
RAD51, RUVBL1, CCT6A, PRMT5, GUK1, PSMA5, IBA57, RNMT, DDX11, DHX33, CTPS1, ATP5F1B, VARS1, NUP93, WDR33, NXT1, RPL27A, NUF2, SMU1, ELOB, ELP5, MRPL15, ARF4, GRPEL1, CCT8,
NUP205, NUDT21, KNTC1, DDX55, NXF1, SYMPK, CCT4, RPP21, ERH, EIF3G, SDE2, RARS2, PRMT1, CIAO3, ELL, RPL18, DUT, FBL, DHDDS, NOC4L, PMPCA, DKC1, TBCB, ATP2A2, SNW1,
SMC4, NSMCE3, NAA38, PSMA3, EXOSC5, PRPF38A, EXOSC2, CPSF1, EIF3I, NOB1, DBR1, EXOSC4, CDK7, CENPW, NOP58, RUVBL2, ACTR10, RBM17, GEMIN7, SF3B4, RAD21, CCT3, MRPS14, FARSA, TWNK,
POLR2F, PLK1, COASY, GPN2, PSMB5, TPT1, MARS2, NGDN, CSTF1, EIF5B, POLR2D, ATP5F1A, GMPPB, CDC6, MRPL53, KARS1, DHPS, UQCRFS1, DDOST, TSEN54, NEDD1, PPP1R8, KPNB1, TACC3, WDR5,
PSMB1, EIF2S1, SUPT16H, TEFM, CFAP298, PTPA, MRPS34, GNL3, DHX15, NAA50, WEE1, DDX46, TUT1, VARS2, CSE1L, HEATR1, ERCC2, MTREX, RPL38, TAF7, MRPL28, LSM2, PTPMT1, RAD9A, TONSL,
POLR3C, SNRPA1, MRPL57, HINFP, RAC1, ACTR1A, GEMIN8, AARS1, NVL, RPL18A, RPL3, UBE2I, NELFB, YRDC, PLK4, TPX2, RBM25, THOC2, DAP3, POP5, SRP19, RABGGTB, EEFSEC, POLR2E, MRPL38,
POLR2H, UTP23, SYS1, RPP30, ATL2, FXN, URB1, CDT1, HEMK2, CENPN, CENATAC, ACTR3, EIF1AX, EIF3M, COPA, FTSJ3, SNRPD2, NUP85, POLE2, TSFM, PSMA7, DDX3X, SAE1, IMP3, LARS2,
MCM2, PSMD2, IGF1R, SRBD1, DHX9, ALYREF, DDX21, PSMB2, PARS2, SNRPD1, CNOT3, ADSL, WDR82, WDR43, LUC7L3, SRP14, PSMD14, BANF1, ATP6V0C, DHX37, SF3A2, SKA1, ARPC4, ARL2, RFC5,
TLK2, MRPL41, NOL6, RAE1, INTS9, ILF2, TRAPPC1, POLG2, CDK9, RAD1, OGT, CDC45, RFC3, MRPL33, SKA2, MED26, MRPL45, RCC1L, MCM3AP, PSMD7, EIF4A1, MOCS3, EIF2B1, SLC35B1, MRPL44,
ZNHIT2, PDCD11, ATP6V1A, BUD31, GLRX5, POP7, SNUPN, NUP98, TARDBP, NHP2, HSP90AB1, MRPL34, PAFAH1B1, MCM5, PDAP1, TRIT1, STAG2, CHORDC1, RRN3, CENPC, YTHDC1, ANAPC2, PSMA2, ESPL1, POLRMT,
RPL30, CMPK1, KIN, DDX49, SBDS, EXOSC7, AURKAIP1, HNRNPU, TSR1, UROD, ZNF574, SKA3, CPSF2, TRMT5, SAP18, DYNC1I2, RPS13, RBBP5, EEF1A1, EIF2B5, DRAP1, ELP3, MIS18BP1, CCT7, BCS1L,
PCNA, SPEN, RPLP2, CHEK1, METTL16, CEBPZ, ATP5F1D, ATP6V1B2, CENPM, NUP58, WDR77, NDUFA13, RRM2, PSMC3, EXOSC8, FAU, TCP1, MRM2, SEPSECS, CCT5, TUBGCP4, MCMBP, CTC1, NCAPH, TARS2,
NARS1, RPL23, NAE1, OIP5, DTL, LSM3, MTPAP, HYOU1, MRPS12, XRCC3, COX5A, NUP153, VMP1, RPL10, PSMC1, FARSB, XRCC2, PSMD4, WDR18, EEF1G, DDX10, DDX51, HAUS4, CDK11A, KDM2A,
COPS5, ATP5PO, PPP1CB, PCF11, SMNDC1, TAF13, RPS18, DDB1, RPS23, SPOUT1, CDC37, GFER, SF1, TIMM10, RMP24, RPL31, HSD17B10, MRPS24, SLC7A6OS, LARS1, PSMB3, CIAO1, EFTUD2, PRPF4, CHTF8,
UBE2M, DDX39B, EIF2B3, TAF12, UTP15, DRD5, SCO2, PNPT1, RIC8A, CKAP5, RPS8, HSF1, MASTL, HIRA, PSMA1, CTCF, HAUS8, NAA10, EIF2S3, SRSF3, RAD17, ERCC1, XRCC5, DCTN5, DPAGT1,
HMGCS1, SMC1A, NUTF2, PDPK1, XRN2, LCN8, TELO2, MED18, SNRNP200, MED30, TOP2A, THOC7, HUS1, NOP9, AFG2B, SNU13, PLRG1, NUP88, RPP14, C1QBP, GEMIN5, RPL35, TAF5, NDC80, WAPL,
DCTN3, RPL7, POLR3A, DMAP1, TRMT112, PRPF3, QARS1, SAMM50, PWP2, SART3, RPF2, RPA1, BUD23, COA6, RIOK1, POLR3B, CDC20, GTPBP4, PGD, U2AF1, SRRM1, TAF6, SNRPB, RACGAP1, GTPBP10,
RAD51B, MRPL21, DDX59, PSMD11, COPB2, RPS19, GINS2, XPO5, PSMD12, SRSF1, SETDB1, FDXR, SF3B5, DNAJC17, NOL9, MRPL11, GET1, RPS19BP1, TFAM, NSUN4, NIPBL, PSMC2, KIF2A, FAAP100, COX5B,
DR1, PDRG1, METTL3, MED14, JUN, BAP1, SEM1, POLR3K, POLR1A, CPSF3, TUBB, CDC5L, TFB1M, HAUS5, IARS1, CDC16, RPL13A, KRR1, TSEN2, ENO1, ZNHIT3, PSMG1, WDR24, CDIPT, TFB2M,
RTEL1, CDC73, MAP2K7, SRP9, RBBP4, CCNH, NRF1, TAF1C, POLE, XRN1, CDC27, POLR2G, MOB4, ORC6, NDOR1, ARCN1, RRP9, CCNK, AAMP, IMP4, COPE, NEDD8, SUGT1, THAP1, SPC25,
NOP56, CFL1, FCGR1A, MED15, BCCIP, CHCHD4, TDG, MLST8, ANAPC11, NAT10, POLD2, DSCC1, ATP6V1D, RPS16, UBL5, CHAF1A, GTF2H3, NUP62, BAK1, ATP6V1F, CUL1, SPC24, CINP, CENPI, VPS29,
ECD, MRPL10, ZFX, ERCC3, HJURP, MRPS11, DDX24, MAT2A, GART, SACM1L, LSG1, RPA2, ZNF207, NDUFS3, NUS1, INTS4, PSMD6, TBP, HARS2, MRPL37, ALG2, RIOK2, NDUFB7, UTP20, MMS22L,
NDUFA11, RCC1, LSM10, BRF1, RPP38, HAUS3, AHCY, NACC2, UBA3, PTBP1, SF3A1, GNB1L, CCNC, DOHH, PRIM1, THOC1, UTP6, AURKB, GARS1, TUBE1, PUF60, RRP1, NPLOC4, AQR, RFC2,
RPN1, TOMM40, SOD1, UBA2, TYMS, PELP1, SUPV3L1, GTF2B, EIF4A3, CHMP5, CENPO, GINS3, PIAS4, SUPT5H, TUFM, UQCRC1, WDR62, WDR25, RPS14, CDK12, CPSF4, CHERP, NPAT, EEF2, RPP40,
BYSL, SRSF7, KIF23, HDAC8, COX10, NIP7, RRP7A, RPL36, DLD, LIAS, GMPS, ELP4, AHR, ARNT, CPSF6, YAP1, TIMM44, ATP6AP2, PHB2, TIMM29, MRPS18B, POLA2, SARS1, PCID2, ATXN7L3,
TRIM37, NDUFB8, PHAX, TEX10, HMGCR, MCPH1, MARS1, STRAP, NDUFB10, MST1, ZBTB11, LRPPRC, TPR, KATNB1, TUBG1, COA7, AURKA, TRAPPC4, DDX54, FANCF, RBM39, PPIL4, KAT8, MRPL39, RPL35A,
RHOA, NCBP2, RPUSD4, ISCU, NCAPD2, PPIL2, MRPL18, EFL1, PKMYT1, RPA3, DIS3, PALB2, MRPS16, PNN, NAA20, NUP155, DAD1, CRCP, RPLP1, DARS2, POLR2I, TEN1, POLD3, PRPF19, GPS1,
RFT1, NOL10, FLYWCH1, RPN2, LCN15, KTI12, HYPK, TRAPPC3, HSP90B1, WARS1, HS6ST1, KPNA6, GTF3C5, SDAD1, MRPS18C, RPL34, RPP25L, SBNO1, RPS25, BRCA2, GTF2A1, WDR46, TPI1, BRD8, TAF3,
NUP188, SFR1, CTU2, UBE2C, WDR75, PPP1R11, TRIO, MFAP1, IRS2, YARS2, CPOX, UBTF, NDUFS1, EWSR1, KIF11, SLBP, TRMT6, PSMC4, DARS1, SARS2, PSMD3, NUP43, DPH7, PSMD13, DLST,
MRPS23, FBXO5, MRPL4, MNAT1, TOMM22, PRORP, WBP11, RPL13, EIF2B2, NSF, SDHA, CLIC3, PSMD8, ACTR6, UBA52, SAP30BP, PRP4K, CARD9, NCAPG2, AASDHPPT, TMEM258, ANAPC4, RPL28, RABGGTA, RNPS1,
SNAPC2, NSMCE1, SNRPD3, DDX6, MED11, CUL2, DHX8, TIMM13, PRDX1, ELP1, TRRAP, GGPS1, CDC42, NCAPG, MTHFD1, CLNS1A, MED6, BANP, TOE1, SRSF11, MRPL14, URM1, ACTL6A, TTC27, NDUFAF8,
PAICS, DIDO1, NSMCE2, TANGO6, COX17, REV3L, VPS28, SPCS2, MRPL12, TDP2, PREB, ANKLE2, RNF168, GLTP, RMP64, TIMELESS, TLN1, MAK16, NUP214, DYNLRB1, PRPF31, MRPL35, NCKAP1, INO80, TICRR,
EIF4E, NELFCD, NDUFB9, ARMC7, DNAAF10, KRI1, TOP3A, CFDP1, PRPF40A, NDUFC1, PPP1R12A, RANBP2, MALSU1, FANCA, RPF1, SETD1A, UAP1L1, VPS35, YJU2, CRAMP1, CTDP1, WDHD1, PNKP, PPAT, LCN1,
COPB1, ISCA2, HSPA14, COX7C, NOC3L, VCP, NONO, RPS15A, NAA30, FCF1, OSBP, TOMM70, TRNAU1AP, SMS, DNLZ, ANKRD49, EIF6, DDX19A, CNOT11, WARS2, MSTO1, RMI1, NOC2L, MIPEP, CWC22,
NDUFAF3, POLR2B, IDH3A, SNX17, CYC1, MRPS35, DPP7, ACO2, XRCC6, TRAPPC11, RPL7A, PFAS, POLR1C, TUBGCP3, SMC2, ARF1, VMA22, RBBP6, PSMG4, IPO7, STT3A, CCDC86, MECR, INTS2, ABCF1,
EXOSC3, ABT1, OXLD1, PPP2R1A, RRS1, DNM1L, SNAPC4, INCENP, TUBGCP2, UQCRH, NOP2, GTF2H1, CENPX, UPF2, TRNT1, NAA35, RBFA, FDX2, DCTN2, CARS2, PFDN2, VPS72, AFG3L2, SEC16A, SHQ1,
ARPC2, RPAP1, ELAC2, NFS1, CDC7, EIF1, MED17, GNL2, PDCD2, WDR12, PI4KA, CTDNEP1, PTCD3, MRPL54, MIS18A, NDE1, GZMM, COX15, SOD2, GTF2F2, TAF10, TMEM242, ELP2, MTG1, EXOSC9,
MRPL2, MRPS6, SUGP1, NARS2, YAE1, MRPL22, LAGE3, DPY30, COPS6, TBL3, PFN1, CTNNBL1, FURIN, NELFE, TMEM204, MCRS1, TBCE, NDUFS2, ZNF830, POLR1H, MYC, FARS2, MIOS, PFDN6, DHFR,
DDX27, LTV1, OPA1, COX20, ITGB1, MPHOSPH10, LSM5, TSLIG1, URB2, UBE2T, TTI2, ROMO1, ORC1, SNRPF, BRIP1, PET117, NOL7, CIAPIN1, ZPR1, RERE, NFYC, DDX18, INTS3, EIF2B4, EIF3H,
KIF18A, INTS8, MVD, TINF2, DSN1, ORC2, RPE, GET3, TIMM50, RTF2, ITGAV, EIF3J, ATP5PB, RPS29, TIPRL, ASH2L, CENPT, CARM1, ZNF777, TTC1, LAS1L, U2AF2, NR2C2AP, HDAC3, ZBTB17,
DDX56, MCM10, GFI1B, MRPS21, RAD51C, MCM6, PDE12, RPTOR, NUMA1, FFAR1, ANAPC13, BUB1, DIPK1B, FANCD2, OTUD5, RPIA, GTPBP8, VHL, FNTB, SDHB, AFG2A, C8G, COPS4, DNASE2, USE1,
UQCRC2, PSTK, USP5, DONSON, TBCC, UTP11, RBX1, AIFM1, CDCA3, GTF2E2, EMC7, DNAJA3, DDX52, EARS2, OTUD4, MAU2, PPA1, GTF2H4, CENPK, SLU7, TIMMDC1, RTF1, GPKOW, METTL1, RPL4,
SDHC, WDR3, YPEL5, ENTPD8, DCAF13, MUS81, NOPCHAP1, MED20, C19orf25, RRP12, MEPCE, EIF5AL1, DDX28, COX6B1, ZSWIM8, ATP6V0D1, SP1, ABHD17A, INTS1, NDUFB11, PRRC2A, MBD6, INPP5E, RPL5, NUCLEOLIN,
LARP4, NUFIP1, EIF5, PPP1R35, NDUFAF1, DDX23, VIRMA, EIF5A, GRWD1, MRGBP, PPP1R2, FEN1, SERBP1, TRMT1, SGF29, NEK1, GPR137C, RBM42, THG1L, ARHGEF17, TRIAP1, SETD2, HSPA8, UMPS, GEMIN2,
HTATSF1, TUBD1, CMTR1, CFAP410, MED8, HAUS1, ARPC3, WDR70, RPL15, NUDCD3, LCN10, TBCD, UTP3, ATP5MK, ZFC3H1, CBLL1, LETM1, BCAS2, UQCC2, KPNA2, UTP14A, DBF4, ISCA1, TMEM250, MRPL47,
MED25, NAPG, IDI1, RPL27, GEMIN4, TULP2, EXOSC6, MDN1, SEC13, INTS5, LMNB1, TRMT61A, FANCM, ANAPC1, GNL3L, UBE2S, PRKRIP1, SAMD4B, CHTF18, RNF4, SPDL1, LYRM4, HNRNPL, DNA2, NDC1,
MED13L, SLC25A3, TSR2, CIT, MRPS10, SIGLEC6, PAQR4, PABPN1, PLEKHD1, PNPLA7, LIN52, NDUFB4, RFWD3, GTF3C1, HIGD2A, BLM, NELFA, SMC5, EMC1, SNRNP40, KAT2A, NUDT4, DGCR8, KDELR1, COA5,
RFC4, STT3B, MRPL51, KIF20A, SMARCD1, SNRNP27, LIMS1, PSMB6, ZW10, PMF1, ALX3, CDK2, SNRNP70, RBBP8, RNASEH1, ATP5PD, GLE1, GNA13, ENTR1, RNF8, C16orf89, OXA1L, DCAF15, ORC3, POFUT4,
ASNS, COPS8, DICER1, DEXI, UXT, TTI1, MRPL17, RNASEK, ELOF1, MINDY1, STIL, SETD1B, LARP1, ZWILCH, CNOT2, C1QTNF8, NDUFB5, MRPS7, FANCL, TRAPPC8, MRPS26, FBXW5, PTP4A2, CLCC1, WDR4,
TMEM259, COX11, LYPLA2, ZC3H11A, CRNKL1, BUB1B, SRF, GID8, CNOT1, MIB1, MRPL50, CNPY2, SMG5, PRUNE1, MAPKAP1, ABCC6, GAPDH, PSMD1, KANSL3, PRELID1, ILK, GATB, HSCB, MYBBP1A, TEKT4,
MTRF1L, ATIC, PIH1D1, DAZAP1, NUP160, SURF2, PDCD5, CENPA, RXRA, CSTF3, PPP1R15B, SLC35B2, G6PD, USP39, SEC61A1, BRCC3, TAB1, KIAA2013, CHAF1B, SSRP1, BAZ1B, SLC22A31, RANBP1, FOXM1, OGDH,
BORA, ACTR5, PAK1IP1, H1-2, NOL11, KMT5A, TAF8, MRPL42, DCTN6, KIF14, MRPS18A, LSM6, MED7, COQ4, NFATC2IP, DNTTIP2, RPL37A, TERF2, MRPL27, HPD, NSL1, MSRB1, MRPL24, MRPL43, HMBS,
EGFL7, POMT1, THOC5, PKM, PAXIP1, NCF1, ENTPD2, DDX41, PEX39, CHCHD1, GRB2, CDC40, ANAPC5, BOP1, ATP6V1E1, GCSH, EXOSC10, YBEY, DMAC2, SUDS3, TEAD1, USP10, REXO1, MTO1, YKT6,
HNRNPH1, SNRPE, TARS1, MED16, SCAF1, EXOC3, KANSL2, TMX2, CDC23, MRM3, H2AZ1, PARD6B, PDCD7, SCYL1, ZNF236, NDUFS5, SMARCD2, SRP68, YWHAE, EIF4G1, SYVN1, BRCA1, CASC3, YEATS4, IMMT,
RADX, PDIA3, EIF2S2, PLPPR3, CFAP97, TUBGCP5, TIMM22, NCBP1, EFNA3, MMS19, DNAJB6, NSD1, TJP3, SRPRB, RHOT2, BRF2, C1D, HUWE1, XPOT, RNF208, PPP6R1, MMGT1, PKN2, H1-4, CTU1,
KRTCAP2, FBRS, AFDN, KPNA1, MED21, UPK3BL1, HARS1, RPS3A, MTIF2, RAB1B, RPRD2, MRPS2, BRPF1, GTF3C3, SSNA1, ZC3H8, LCN12, RNF113A, B3GNT3, ALG8, ALG11, FAM32A, CCNB1, SLC25A19, TOR4A,
ATR, PTX4, PIGM, GADD45GIP1, NAPA, TSLIG3B, GOSR2, TXN, GRSF1, RICTOR, MXRA7, PTPN23, NUMBL, RSPH6A, SEC63, MED12, CALR, PLEKHM1, ALG13, PARD3, MIMS1, NDUFB2, RPL19, LAMTOR5, DPH5,
NUBP1, PDCL, MYMK, UQCRB, USF2, TAF11, GLS2, POLR1D, UBR4, SGO1, PISD, CIP2A, SKP1, PDSS2, KLF16, MZT1, SF3B2, SMARCA5, PLEKHG2, PDXDC1, TAF1A, PRLH, ZC3H18, BRI3, DCTN1,
SHLD2, CAPZB, COPS3, CIMIP2A, PMPCB, USP7, BPTF, NUDT19, CLTC, NT5C1A, NAA15, PTK2, NRDE2, MCM4, DYNC1LI1, COX14, PIM1, SUPT4H1, TSLIG3C, COQ2, TMEM167A, STUB1, EP400P1, SRP54, NOM1,
PGS1, FAM234A, YTHDF2, ZWINT, NDUFV2, PIERCE1, PET100, C10orf71, GSPT1, ZNHIT6, NACC1, DEPDC1, DDX42, RBM14, TMA16, GATC, ZCCHC9, NFU1, NAF1, KPNA4, INTS15, XAB2, STAT5A, ANXA9, WBP1,
ZZZ3, NOL12, MRPS28, HGS, SSR3, RAPH1, PFKM, RBM22, VCF1, NSMCE4A, OTUB1, TAF5L, PHF12, STIP1, TMEM161A, ACTR8, CNOT4, SFSWAP, ALG14, MRPL3, BHLHA15, ZC3H3, RPL39, RIF1, SMG6,
DTYMK, ZNF622, IMPDH2, ARFRP1, NDUFA6, LCN6, TMCO6, UBAP2L, FMC1-LUC7L2, SARDH, RPAP3, CBLL2, MFN2, ITGA10, IKZF2, PPP6C, TBC1D10B, ILF3, VPS25, NDUFA1, NAA40, EXOC4, SIPA1, TRUB2, ARHGAP42,
BTAF1, NDUFA10, MRPS30, ATP6V0B, PDE4DIP, APOLD1, STAC3, RBM8A, GATAD2A, LIN28B, MAP3K7, INO80B, KIF2C, SEPTIN4, DLGAP5, CALML6, PLA2G12A, MCM9, DYNC1H1, MRPL19, MORN4, PIK3C3, SRSF2, RHBDF1, CFAP20,
KCNT1, RPUSD3, SEC61B, PSMG2, C12orf56, PNO1, NOLC1, NDUFB6, ARX, SINHCAF, DND1, DPF2, NTHL1, NUP42, PLEKHG4B, BICDL2, P2RX2, TRA2A, MAP3K11, CDC26, C19orf53, ARGLU1, GPI, CLSPN, NUDT17,
MSX2, KREMEN2, DDX47, PHF5A, WDR87, CENPP, SH3GL1, ERAL1, TAF6L, U2SURP, FAAP24, TRIM43, NRARP, ADM5, H2BC26, SLC25A33, TAMALIN, NOP14, C10orf105, PCYT1B, KCNK16, BARD1, TADA2A, YIPF2, POLR1F,
SLC34A3, SSR4, RBMX, PGK1, GIPC3, WASHC2A, RPS27, BRIX1, AHCTF1, TRAF7, AIRIM, ELN, PAXBP1, GFM1, KIAA1143, WDR36, PNRC2, RAMAC, CLASRP, TAF9B, CELA1, EIF1AD, ROM1, RRP15, MICOS13,
DNAJB1, YY1, IQGAP3, COPS2, ZNHIT1, SPCS3, KANSL1, DPM2, DOCK7, SART1, HAGH, UIMC1, NXPH4, ZBTB2, TMEM151A, MRPL48, MAPK8IP3, ENY2, CHST8, CACNA1H, ESPN, RPS27A, NCSTN, LIN9, BABAM1,
AFF4, FBXL5, INTS10, ECT2, WDR7, FXYD6, DCAF7, MRPL40, NUP54, SNF8, RAD54L, DRG1, BRD9, PFDN5, THOC6, MED23, GTPBP3, COL5A1, CAMSAP3, TTC4, FBXL12, RHOG, POLR1G, GTF3C4, MORN3,
ARRDC1, MEAF6, POLQ, IRGQ, STKLD1, ARID3B, SHOC2, CCDC22, MRRF, RNASEH2A, PRR35, PHC1, MAD2L1, ASB6, THAP12, COPZ1, ATP5ME, KNL1, DNAJC9, LSM11, SOAT2, TAF2, LRRC73, NDUFAB1, PARP1,
BFAR, GTF3C2, SLC12A7, ARMH1, ABHD11, PPWD1, KLF4, KCNC4, COL1A1, RTN3, MBTD1, ACY3, GCN1, NOTUM, BEST4, MRPS22, RPL32, PWP1, CORO1C, IPO9, NACA, HNRNPA0, CRKL, TMEM53, SURF6,
KCNA6, RBMX2, ACAP3, CACNA1B, POT1, CHMP4B, NIT1, CNIH2, MED24, SREK1IP1, KISS1R, WNT1, ETFBKMT, SASS6, DPH1, RTTN, NPDC1, HPN, TRAF2, GADD45B, VMA21, FANCC, MRPS31, MYO10, TOR3A,
RPRD1B, EXOSC1, CUL3, ASF1B, GTSE1, KLC2, COA3, OBP2A, XTBD1, PRKAG1, TTC24, INHBE, DPH3, HPS6, ANTXRL, NMD3, CENPH, NRL, FAAP20, CDK2AP2, NECTIN4, NGRN, RNPC3, DDI2, SRCAP,
CHMP1A, PERM1, PPIE, GON4L, LRCH2, GET4, HJV, S100A11, ARHGDIA, POLG, E4F1, C2CD4D, RPS4X, CEP57, TXNL4B, VOPP1, KRTAP5-11, PSMD9, TEPSIN, CCDC183, RAB11FIP3, HNRNPA2B1, SCFD1, NFE2L3, HIGD1B,
DHX16, CWC25, TOMM20, MEFV, ZNRF2, GALNT6, FOXRED1, DPM1, TSEN34, SPOCD1, SFPQ, PDK3, MED10, IL3

Screen: Cell-essential genes in a PBRM1 KO mutant background in HEK293-A, Mutation: PBRM1 (ETG55193) KO
Authors screened for genes essential in a PBRM1 knock-out HEK293A cell line
Cells: HEK293-A (Embryonic Kidney Cell Line)
Setup: Timecourse, 21 Days, Mutation: PBRM1 (ETG55193) KO
Phenotype: cell proliferation
